Organism: Homo sapiens
Source: Enrichr library LINCS L1000 Chem Pert Consensus Sigs
Set type: genes differentially expressed after treatment with a drug or compound
Resource: https://maayanlab.cloud/sigcom-lincs/#/Download

Up-regulated or higher (248):
HSD17B2, RNF128, AGPAT2, NMU, CLIC3, ITGAE, NBL1, GNAS, SERPINB5, PLP2, PLBD1, LMO3, PSMD8, PSCA, COMP, BIK, RNASE1, PTGIS, MALL, F12, TM4SF4, ORM1, BPI, ITGA6, COX7B,
JPT1, MT1F, MT1E, SH3BGRL3, TIMP3, SPTBN1, ZNF430, CEACAM6, S100P, LYZ, LSM1, C7, DNAJA3, MAPK1IP1L, DEPDC1, NDNF, CFD, OLFM4, HMG20B, BTG3, CXADR, ING2, JCHAIN, POLE2, MCOLN1,
SC5D, CEACAM8, CDK16, COQ2, RBM38, ECM1, PTTG1, LTBP2, ADIRF, DTL, GPRC5A, TACC1, SORD, COL10A1, THBS1, P2RX5, ADH1B, CTSE, UAP1, RAB11FIP1, FDX1, CHPT1, TYMS, PCTP, GNPTAB,
TMEM164, LGALS4, BRD1, CAV1, TGFB1, GPNMB, NOP10, ARPC4, PCOLCE2, DUOX2, SLBP, SKAP2, ATP10B, TIGAR, STMN1, MMP8, CD9, TPSAB1, ZBTB16, CD99, POLR3K, AP3S1, CRIP2, CD320, NELL2,
NTAN1, CRK, PSMA6, IFI6, HK2, NPY1R, SPINK1, HHEX, EIF5A, DEFA4, CYP4B1, CAVIN1, TPD52, NRN1, APOD, ATP5ME, CDCA4, CDK6, NCAM1, PARP2, TATDN2, MRPL57, IGF2BP3, CIDEC, ANXA4,
TCL1A, CCNA2, CDKN3, ZNF281, TMEM131L, G0S2, MCUB, MBD2, S100A8, GDE1, EMP2, ID1, LUM, FOXF2, BCL7A, RRM2, NDUFC1, BDNF, C1QBP, CAMP, PRELP, SMURF2, TSPAN13, PJA1, UBA1,
GNG11, ADAT1, YWHAB, MXRA7, LSM3, FSD1, ARG1, HACD3, MT1HL1, LIPE, TRIM14, EIF4G1, PIN1, TPSB2, EXO1, TUBA4A, GOLIM4, DCN, SUV39H1, FHL1, CITED1, ZBTB35, LTBP4, EFEMP1, PEX11A,
S100A12, UQCR11, LSM12, PBX3, CCNF, PDGFC, ETS2, ACOT9, SINHCAF, TXNL4A, PPP3CA, AOC3, S100A9, ADAM9, DCK, RRS1, BST2, RBM3, PRKAR2B, SRPX, ATP6V0C, NUP50, SIRT3, PLIN1, PBK,
FLNB, SEMA3C, AEBP1, CDKN2C, SFRP1, ANXA3, NFKBIB, NR2F1, EAPP, F2R, PDPK1, TMEM158, PLA2G2A, NUTF2, POU2AF1, CDK1, FABP4, RETSAT, FABP5, ANXA10, ADIPOQ, HBB, CASP8, TSPO, ATP2A3,
EIF2S3, TNFRSF12A, RPS27L, MMP9, DHRS2, CASP10, CLC, FOXF1, PDIA3, CPM, STOM, HIRA, A2M, RAD23B, TRPM4, FPGS, ID3, TCF21, CENPU, LSM7, SNRNP40, HNRNPL, SLC16A1

Down-regulated or lower (248):
ACTA1, ADA2, ADAM28, AGT, AKAP9, AKR1C2, AKR1C3, ALDH8A1, AMACR, ANXA6, APOBEC3B, AQP3, ARMCX1, ARMCX2, ASRGL1, ATP1A2, ATP2A2, ATXN1, B4GALT5, BAG3, BBOX1, BMP7, BPIFA1, C3, CA12,
CALML3, CALML4, CAPN2, CAPN6, CCDC170, CCNL1, CD86, CDH3, CDH6, CFB, CHI3L2, CHL1, CHRNA1, CHST1, CLDN10, CLNS1A, CLU, COG2, COL21A1, CORO1A, CP, CRYAB, CST1, CX3CR1, CXCL6,
CYB561, CYP1B1, CYP26B1, DDIT4, DEPP1, DKK1, DNAJB1, DNAJB9, DNAJC12, DOK5, DSE, DST, DUSP2, DUSP5, EDN3, EMX2, ENPEP, ENPP2, ENTPD1, ENTPD3, EPB41L3, ETNPPL, FAM107A, FAM174B, FARP1,
FBN2, FGL2, FKBP11, FMOD, FNBP1, FNDC3B, FXR1, FYB1, FZD10, GASK1B, GRIA2, GSTA4, HERPUD1, HEY1, HLA-DMA, HLA-DPA1, HLA-DPB1, HLA-DQA1, HLA-DQB1, HMGCS1, HSPA1A, HSPA2, HSPA6, HSPB8, HTATIP2,
HYOU1, ID4, IER5, IFNGR1, IFRD1, IGFBP4, INHBA, IRAK3, ITM2A, JAG1, JUNB, KCNE4, KCNJ16, KCNJ2, KCTD12, KDM5D, KLHL21, KRT23, LEPR, LGR5, LIMCH1, LONP2, LRP2, LXN, LY75,
MACF1, MAL, MAN2B1, MAP2K6, MAP3K8, MAP7, MARCKS, MAST4, ME1, MFAP2, MPPED2, MUC16, MUC5B, MYBPC1, MYBPC2, MYH3, MYL2, MYL6B, MYLIP, MYOF, MYOT, NCK1, NDFIP1, NDN, NEBL,
NEU1, NFKB2, NME5, NOD2, NOTCH2NLA, NPC1, NRCAM, OLFML2B, OLFML3, PAN2, PAPSS2, PCSK1, PDE4B, PDGFD, PDZK1, PDZK1IP1, PELI1, PFKM, PLCB1, PLOD2, PLPP3, PLXDC1, POSTN, PPOX, PRKCQ,
PROM1, PRUNE2, PSMB9, PTPRD, RASSF4, RCBTB2, RGS5, RIPOR2, RNASE6, RPS4Y1, RRAD, SALL1, SAT1, SCGB2A1, SERPINA1, SERPINB3, SERPINB4, SERPINH1, SERPINI1, SHMT2, SLC12A7, SLC15A2, SLC22A4, SLC2A10, SLC4A4,
SLCO4C1, SNCAIP, SOD2, SOX9, SPAG6, SPART, SPATS2L, STAT1, STATH, STC1, STRA6, TENM1, TFEC, TLK2, TLR4, TLR7, TMEM176A, TMEM176B, TNC, TNFAIP2, TNFAIP6, TNFRSF11B, TNFSF10, TNIK, TNIP1,
TPBG, TPCN1, TPK1, TPPP3, TRIP6, TRPM3, TRPS1, TSPOAP1, TSPYL5, TTC39A, TTN, UBE2A, VCAM1, VCAN, VEGFA, WFDC2, WIPI1, ZBBX, ZFAND5, ZIC1, ZNF331, ZNF83, ZSCAN18

Set: Pentoxyverine
